# BRD-K44100512_KIN001-043_HCC515_24_h_1.11_um

Organism: Homo sapiens
Source: Harmonizome dataset LINCS L1000 CMAP Signatures of Differentially Expressed Genes for Small Molecules
Set type: small molecule perturbation
Association: gene-small molecule associations by differential expression of gene following small molecule perturbation
Measurement: gene expression by L1000 assay

Increased expression (46):
- FZD7 (frizzled class receptor 7)
- LRRFIP1 (LRR binding FLII interacting protein 1)
- BMP4 (bone morphogenetic protein 4)
- SLC1A4 (solute carrier family 1 member 4)
- CCL2 (C-C motif chemokine ligand 2)
- SSBP2 (single stranded DNA binding protein 2)
- MLLT11 (MLLT11 transcription factor 7 cofactor)
- C1S (complement C1s)
- PRRC2C (proline rich coiled-coil 2C)
- RELB (RELB proto-oncogene, NF-kB subunit)
- MTDH (metadherin)
- SDC4 (syndecan 4)
- ANPEP (alanyl aminopeptidase, membrane)
- PYCR1 (pyrroline-5-carboxylate reductase 1)
- FOSL1 (FOS like 1, AP-1 transcription factor subunit)
- TSPAN7 (tetraspanin 7)
- KRT6A (keratin 6A)
- TGFA (transforming growth factor alpha)
- CXCL8 (C-X-C motif chemokine ligand 8)
- CIAO3 (cytosolic iron-sulfur assembly component 3)
- IDS (iduronate 2-sulfatase)
- CHAC1 (ChaC glutathione specific gamma-glutamylcyclotransferase 1)
- PITX1 (paired like homeodomain 1)
- HMGCS2 (3-hydroxy-3-methylglutaryl-CoA synthase 2)
- IGFBP5 (insulin like growth factor binding protein 5)
- PSPH (phosphoserine phosphatase)
- SCN3A (sodium voltage-gated channel alpha subunit 3)
- STC2 (stanniocalcin 2)
- GRIA2 (glutamate ionotropic receptor AMPA type subunit 2)
- KLF4 (KLF transcription factor 4)
- EFNB2 (ephrin B2)
- TIPARP (TCDD inducible poly(ADP-ribose) polymerase)
- ERAP2 (endoplasmic reticulum aminopeptidase 2)
- MMP12 (matrix metallopeptidase 12)
- PMP22 (peripheral myelin protein 22)
- SPRR1A (small proline rich protein 1A)
- ASNS (asparagine synthetase (glutamine-hydrolyzing))
- SERPINB2 (serpin family B member 2)
- SERPINB5 (serpin family B member 5)
- 1060P11.3
- CD1E (CD1e molecule)
- EREG (epiregulin)
- SLC7A1 (solute carrier family 7 member 1)
- ALDH1A2 (aldehyde dehydrogenase 1 family member A2)
- SHMT2 (serine hydroxymethyltransferase 2)
- SQOR (sulfide quinone oxidoreductase)

Decreased expression (61):
LAMB1 TMSB15A DCN PRSS23 TLE1 NOTCH1 COL4A2 XIST CDK19 PROM1 CD24 IL32 RBP4 PXDN AQP1 CX3CR1 NEDD9 CKB SEMA3C MCAM CCND2 SOX4 STMN1 HSPA2 PYCARD
PIP SIK1 INPP4B IGFBP7 TPM1 SCGB2A2 ADH1B SPDEF ANXA3 PEG10 GNLY LXN C4BPA TNS3 TAGLN COL4A1 KPNA2 CADM1 RHOB ALDH7A1 AMIGO2 FCGBP SERPINF1 CGA GJA1
TSPAN13 C5 TIMP3 PAPSS2 MMD GZMB ABCA8 DKK3 NXN OBSL1 LGALS1
